Set: Aclarubicin
Species: Homo sapiens
Database: Enrichr library LINCS L1000 Chem Pert Consensus Sigs
Set type: genes differentially expressed after treatment with a drug or compound
Resource: https://maayanlab.cloud/sigcom-lincs/#/Download

Up-regulated or higher (244):
NOP16, ATP6V1B1, RNF144A, ITFG1, MOK, CD69, VCAM1, ANTXR1, KRT13, CCNG1, ARHGDIA, ADCY1, PNN, TMEM45A, SERPINA1, OSMR, ZMAT3, ATF1, GIMAP6, CSAD, CEMIP, CHI3L2, ATP11B, IFI6, GPC3,
PFKP, IGFBP4, LY6E, HLA-DQB1, HP, GBP2, SH3BP4, MMP9, COL1A2, SPARC, MAPKAPK3, CXCL3, LEPR, UST, SIDT1, IGFBP5, EMP2, MYOF, FBXO11, CSGALNACT1, CD36, LPAR6, COCH, ID3, HHEX,
HERC6, COL4A2, CA12, SETD6, FOXO4, SERPIND1, SLC39A14, WSB1, OGDH, FNBP1L, CLEC2B, HACD1, HSD11B2, LCK, CCL20, POLG2, SF3B4, ITGB3, LAP3, KLHL23, ERAP2, FOXD1, F5, TSPAN7, C1QBP,
NID2, SPOCK1, HEATR1, CTNND1, CAPN1, DUSP1, NPTX2, DPYSL3, ARID5B, PLAC8, DHRS2, ATAD2, CAV2, PRKAG2, IFRD2, ALDH7A1, NOP56, SRM, IPO13, ITM2A, GJA1, FST, CYCS, DHRS3, SGK1,
NUSAP1, GSTT1, COXFA4L2, TMSB15A, AK4, VAMP2, TF, GRAMD2B, TFAP2C, FERMT1, TBC1D31, PTDSS1, HK2, FASN, BID, RGS2, GNPTAB, NETO2, FOSL2, EIF4G1, KCTD3, NUDT4, SLC2A3, FOXA1, FOS,
GAS6, DLK1, LGALS4, SPTAN1, ZYX, POGLUT2, EIF5A, E2F2, CSF1R, ALDH1A3, ADORA2B, TGFBR2, TGFB1, PHACTR1, FLRT2, CDC42EP3, CLIP3, FASTKD1, PKIA, S100A7, STK10, GRN, VCAN, S100A9, CD200,
COLEC12, FLNB, GPX1, USP7, APEX2, RHOB, OSBPL3, PLOD2, COTL1, ARL4C, ABCC1, RAMP3, CD27, TBXA2R, S100A8, SLC20A1, ADM, ORC1, EGFL6, ANGPTL4, TGFBI, THY1, ATG101, SLC14A1, IFITM3,
FABP1, MYBPC1, CD3D, SELL, RTN2, PRKCH, DEPTOR, DIAPH1, CST7, PIEZO1, GATA3, SNAI2, BAALC, LXN, KIF20A, STUB1, LOX, COQ2, CEPT1, SLC35A3, COL8A1, LOXL2, CYTL1, ST6GAL1, CYBRD1,
PLA2G2A, KCNN4, GPRC5C, BCL11A, MYO1B, PTGER4, MTERF3, MAP3K5, EPHB2, PTGES, SULF1, CXCL8, RAP2A, AGPAT5, ERLIN2, SPR, FSCN1, HBB, ITM2C, G3BP1, CITED2, TNFRSF12A, DNAJA2, DTWD1, ZNF217,
KDM5B, SCNN1A, RARRES1, SERPINE2, ATP2A2, HSD17B11, LGALS3BP, EMILIN1, WASF1, KRT15, ATP9A, SFRP1, RHOBTB3, PI3, S100A2, KDELR1, L1TD1, DLGAP4, SELENOP

Down-regulated or lower (246):
ABCG2, ABHD3, ACTB, ADAMTS1, AHNAK2, AKAP7, AKAP8L, ALDH1A1, AMIGO2, ANK3, ANXA5, AP2B1, APOBEC3B, ARHGEF12, ARHGEF40, ARL3, ARMCX6, ASNS, ASRGL1, ATF3, ATF4, BABAM1, BBOF1, BCHE, BEX3,
BMPR1A, BPHL, BRCA1, BTBD3, C2CD5, CARD10, CAVIN3, CBS, CCDC92, CCL17, CDC45, CEACAM6, CELA3A, CELA3B, CENPN, CES1, CHAC1, CHGB, CLDN10, CLIC5, CNR1, COX7A2L, CPB1, CPM, CRYAB,
CSNK1A1, CST1, CST4, CTBP2, CUX1, CXCR4, CYB5R2, DAPK1, DCK, DMAC2L, DNAAF1, DNAJC12, DRC9, DSG2, DSTN, DYNC1I1, ECHDC3, EDEM1, EDN3, ENAH, ENPP4, ENTPD3, ESD, ESR1, F3,
FABP7, FAM120A, FAM13A, FBN2, FEM1C, FGB, FGFR2, FIS1, FNBP1, FNDC3A, FOXO3, FRMD4B, FTL, GALC, GALNT7, GATM, GBA3, GEM, GLRX3, GNAQ, GPER1, GPM6A, GPRC5D, GSTA4, GSTP1,
GULP1, HBP1, HLA-B, HLA-F, HMGB1, HMGCS1, HOPX, HSD17B12, IDS, IFI27, IFT88, INPP4B, KAT2B, KDM3A, KIF5B, LGALS1, LIMCH1, LPAR1, LPP, LRIG1, LRRN3, LTBP4, LY75, MAGEA3, MAMLD1,
MAP7, MELK, MGLL, MICU2, MITF, MLF1, MME, MMP7, MOXD1, MT1F, MT1M, MTCH1, MTMR3, MTUS1, MYLK, NAV2, NCF2, NDNF, NDRG2, NES, NNT, NOS3, NOTCH1, NOVA1, NR4A3,
NRP1, NUDT9, OAT, OGA, PACSIN3, PALLD, PAPSS1, PBK, PCDH17, PCDH9, PCSK5, PELI1, PGAP3, PHYH, PLAAT3, PLCB3, PLEK2, PLEKHM1, PNLIPRP1, PNMA8A, POLR1C, POSTN, PPFIBP2, PRELP, PRKCZ,
PRSS1, PRSS3, PTGDS, PTN, PTPRZ1, QPCT, RAB32, RASGRP1, RASSF2, RBM47, RBP1, RGL1, RHEB, RHOA, RRAGC, RUFY3, SALL1, SC5D, SCGB1D2, SCGB2A1, SDF2L1, SEC16A, SECISBP2L, SELENBP1, SERINC1,
SH3BGRL, SHTN1, SLC35F2, SLC4A4, SLC7A7, SMAD7, SMARCC1, SNCA, SNRK, SNX11, SORBS1, SPARCL1, SPINK1, SPON1, SPON2, ST6GALNAC5, ST7, STX1A, STXBP6, TACSTD2, TATDN2, TBL1X, TCF4, TESC, TFEC,
TLE1, TLE4, TMEM100, TMEM14A, TPD52, TRAF3IP2, TSKU, TTR, TUBA1A, TWF2, UFM1, UNC13B, VIM, VPS13C, WDR45B, WFDC2, YWHAQ, ZBED4, ZBTB16, ZMIZ1, ZNF185
